Perturbed factor: CNOT7 (DataSet_04_051)
Species: Homo sapiens
Database: KnockTF
Method: differential expression after knockdown or knockout of a transcription factor or cofactor; direction is not given

Most changed genes, in the source's order (500):
LGI1, TM4SF18, MCTP1, DNAH12, CEACAM22P, HPGD, MYCN, C9orf57, COL6A3, SAMD5, ABCA9, SCN7A, GRID2, ACCS, COL3A1, HOXD3, PRDM8, MRGPRX3, RANBP3L, PKHD1L1, ARHGDIB, PRAME, GRIP1, EYS, ATP8A2,
ALLC, SCGB2A2, CCNB3, HMCN1, SAMD12, CHIC1, TMEM132B, CLDN22, BCL11A, KLRC3, ANGPTL3, HSPA2, HDX, ZBTB7C, CD33, TNFSF15, SLC4A4, FOXJ1, KLRC2, IGF1, ELOVL4, PRICKLE2, ELMO1, PAGE4, ZNF804A,
HOXC13, RAMP1, LILRA2, DRP2, KCNAB1, GPR61, HOXA10, FCGR2A, HCST, PDE5A, DCT, NAP1L3, XKRX, ADAMTS9, COL24A1, LAMB4, CDKN2B-AS1, NRXN3, SPINK5, C6orf141, CDCP1, SH3RF3, ASB4, LHFPL5, IPCEF1,
COL9A1, COL17A1, GNA14, LOC100133920, ZFYVE28, DRC2, TRPS1, SLCO1B3, UGT1A3, DNAH3, FHAD1, OBP2A, GRIK5, PCNX2, SMPD3, PBLD, ARL11, SEPTIN3, CCL22, BCL2A1, SP140, LYG2, PREX1, PNMA2, CPA5,
SSTR1, ZNF229, GDA, MEP1A, ITGB7, LDOC1, TMEM17, CTSE, AHNAK2, SLC39A8, DKK1, SLC13A4, ETV1, ZNF578, PDGFD, UST, MAG, QPCT, EID1, OR2J3, LEF1, DENND2D, AQP3, HOXA7, IL16,
LEFTY1, KCNA6, WNT5A, ADCY4, ARHGEF33, RXFP4, NOX1, NR1I3, SRPX2, GALNT12, FBXO27, ANKK1, CCDC73, SHD, CDH8, LRRK2, KRTAP3-1, SLC5A10, FBLN5, ADAM21, KRTAP5-6, GNAO1, IGFBP5, ARHGAP24, ADAMTSL3,
MPPED1, NRXN2, PNLIPRP2, ITGBL1, LIPH, ARAP3, FAM53A, SLC22A7, ARHGDIG, BIRC7, SYPL2, PMEPA1, CNTN4, EMB, PRRG2, ARHGAP40, MED12L, C22orf15, CLDN14, MAK, CPXM2, CD82, ZNF618, NR5A2, MST1R,
SCN5A, HBQ1, TRPM5, TMSB4Y, ROS1, SIDT1, CLIC5, SYTL5, CCDC110, EPHB3, PCDHB7, CASS4, SEPTIN12, COL28A1, ABCG1, PRSS22, CYP39A1, TMEM86A, ANKRD31, CAPS2, LRRC8C, RAPGEF3, TNFAIP2, KRT20, PDK4,
AGR2, DAPK2, ARHGAP28, PLCE1, PKD1L1, SLC16A9, COL13A1, BAALC, LINC03040, GLI1, THBS2, C5orf47, RAB9B, MS4A2, CCDC149, TLR1, UCA1, FGF21, CHRNA1, MYLK3, MYBPC1, NRN1, TUSC3, USHBP1, PPP1R14D,
DIO2, ADAM21P1, DLX1, TRIM31, UGT2B11, ARL4C, ADAT3, SRPK3, RUNX2, MUC5B, PLCB4, CCDC152, PCDHA10, ZNF214, FLJ30679, MSI1, SLC12A8, ENPP4, HEATR4, NAP1L2, TEKT2, CYP4F3, RGS2, NPAS1, TRIM2,
ZG16B, PHACTR1, MEGF11, RNF180, MUC7, TH, PCDHGA8, IFT27, ZCCHC12, NANOS1, AKR1C4, KCNH8, TLR4, ADAM23, HAO2, NCR3, HLA-DQB1, GPR39, COL16A1, PLCB2, ITGA10, GRAMD1B, SLC25A34, PAPPA, RTBDN,
CNGB1, TRAM1L1, NGFR, EFR3B, IL18R1, SASH3, IQCH, CATSPER1, GUCY2C, DNAAF19, IL15, SNCAIP, PCDHB12, IRAG1, DUSP5, FBXL16, PEX7, CNTNAP2, OR6S1, CALB2, CACNA1G, PCDHGA2, PCDHB5, BTN1A1, PLPP2,
ACTA1, P4HA3, SLC24A2, NLRC3, DSG4, WNK3, PCDHA9, LOC613038, PLAC1, SLC16A5, LIM2, AREG, SMTNL2, B3GNT8, COL6A4P1, LPAR5, CSN2, INSIG1, IL40, FUT5, IGFL2, SULT1C5P, TSHZ2, C1orf54, PATL2,
EPB41L3, KCNK2, CELF4, KLHDC7B, CD36, PARP8, ST6GALNAC2, RIBC1, CTXN1, ZNF257, C7, TTLL10, ATP6V1C2, RLBP1, TLR6, RNASEL, TMC8, TMEM40, DNALI1, P4HTM, ANKRD34A, TANC2, CNN1, EREG, AGPAT4,
OSBPL1A, PPP1R3A, SYT3, GPSM3, C8B, FA2H, TMEM59L, SLC22A8, LRRC56, KCNE3, TCN2, KLRK1, CD79A, MSMP, HSF2BP, ODAD1, OTOR, LY6D, SLIT2, CDH10, SEMA3C, BCL2L14, NRG1, DUSP13B, DLX2,
TSPAN11, SULT1C2, GLIPR2, ENG, GIMAP2, EYA4, MGAT3, CALN1, TAGLN3, NOSTRIN, CNOT7, KRTAP2-2, SLC28A1, LOC100379224, FMO4, HMGN5, SLC7A7, PPEF2, VGF, LAMC3, NLRP12, GFI1B, TRERF1, UPP2, RBMS3,
STS, ZMYND12, FRMPD2, SCN4A, LOC728752, CKM, CFAP251, RRAGD, COL21A1, VGLL3, FAM177B, PYY, ODAD4, MORN3, GABRA3, MYO3B, IL10RA, CSPG5, DACH2, NAV1, EDNRB, TMPRSS4, SCUBE3, SPOCK1, SLC16A12,
ABCA6, NSD1, DLGAP1, VAT1L, CIITA, ZNF793, MAML3, CLDN9, ABCA8, NAP1L5, HS6ST2, CARD6, LEPR, TOMM34, STK33, GPR83, WDR72, MEFV, SOD3, RHOH, LRRC46, SCARA3, TMEM71, TMEM31, RPLP0P2,
PRF1, BMP6, HAVCR2, CIMAP1D, TEX19, CIMIP5, MMP7, FOXL1, NUP62CL, ARG1, DRC9, RNF186, ABCA13, PPIL6, GABBR1, TGM5, TFR2, VWF, SAMD9, ATP2C2, GPD2, HLX, ZAN, CLSTN2, CDYL2,
CYP21A2, FERMT3, SLC12A3, HCP5, C6orf52, KLHDC7A, SH2D6, LAMB3, ARHGAP23, AKAP3, ANKRD6, PLA1A, TRIM46, TEX9, SLC38A4, KCNN2, KLK14, CMPK2, ZNF534, PHLDA2, BCAS1, RAC2, ENTPD1, DEPDC1, SPDYC
